# CPC005 A549 24H-purvalanol a-10.0

Organism: Homo sapiens
Source: Enrichr library LINCS L1000 Chem Pert
Set type: genes differentially expressed after treatment with a drug or compound
Resource: https://clue.io/

Up-regulated or higher (65):
- COPS8 (COP9 signalosome subunit 8)
- P2RY2 (purinergic receptor P2Y2)
- NCR3 (natural cytotoxicity triggering receptor 3)
- KBTBD11 (kelch repeat and BTB domain containing 11)
- IMPG1 (interphotoreceptor matrix proteoglycan 1)
- ECPAS (Ecm29 proteasome adaptor and scaffold)
- ISL1 (ISL LIM homeobox 1)
- CACNB1 (calcium voltage-gated channel auxiliary subunit beta 1)
- TAX1BP1 (Tax1 binding protein 1)
- NFE2L1 (NFE2 like bZIP transcription factor 1)
- FLT1 (fms related receptor tyrosine kinase 1)
- PMP22 (peripheral myelin protein 22)
- ARSD (arylsulfatase D)
- BMP3 (bone morphogenetic protein 3)
- EPS8 (EGFR pathway substrate 8, signaling adaptor)
- FERMT2 (FERM domain containing kindlin 2)
- CPOX (coproporphyrinogen oxidase)
- P2RY14 (purinergic receptor P2Y14)
- ZCCHC24 (zinc finger CCHC-type containing 24)
- HTR5A (5-hydroxytryptamine receptor 5A)
- ACTL7A (actin like 7A)
- RARB (retinoic acid receptor beta)
- PDGFA (platelet derived growth factor subunit A)
- TACC2 (transforming acidic coiled-coil containing protein 2)
- HUNK (hormonally up-regulated Neu-associated kinase)
- PDGFRL (platelet derived growth factor receptor like)
- PCBD1 (pterin-4 alpha-carbinolamine dehydratase 1)
- ALOX5AP (arachidonate 5-lipoxygenase activating protein)
- STK17A (serine/threonine kinase 17a)
- CBFA2T2 (CBFA2/RUNX1 partner transcriptional co-repressor 2)
- ACD (ACD shelterin complex subunit and telomerase recruitment factor)
- KLHL9 (kelch like family member 9)
- MYCBP2 (MYC binding protein 2)
- MTMR7 (myotubularin related protein 7)
- EIF3M (eukaryotic translation initiation factor 3 subunit M)
- PTPRF (protein tyrosine phosphatase receptor type F)
- SNX11 (sorting nexin 11)
- MVB12B (multivesicular body subunit 12B)
- STK38 (serine/threonine kinase 38)
- TJAP1 (tight junction associated protein 1)
- CD4 (CD4 molecule)
- NPBWR2 (neuropeptides B and W receptor 2)
- RENBP (renin binding protein)
- ASAP3 (ArfGAP with SH3 domain, ankyrin repeat and PH domain 3)
- AAGAB (alpha and gamma adaptin binding protein)
- HTT (huntingtin)
- KIAA0319L (KIAA0319 like)
- MAP2K2 (mitogen-activated protein kinase kinase 2)
- CDH3 (cadherin 3)
- ATG3 (autophagy related 3)
- AP3D1 (adaptor related protein complex 3 subunit delta 1)
- NRTN (neurturin)
- IGHMBP2 (immunoglobulin mu DNA binding protein 2)
- FAM149B1 (family with sequence similarity 149 member B1)
- ID2 (inhibitor of DNA binding 2)
- GULP1 (GULP PTB domain containing engulfment adaptor 1)
- ITPKC (inositol-trisphosphate 3-kinase C)
- CHRM3 (cholinergic receptor muscarinic 3)
- MPZL1 (myelin protein zero like 1)
- DIMT1 (DIM1 rRNA methyltransferase and ribosome maturation factor)
- NRF1 (nuclear respiratory factor 1)
- MFSD1 (major facilitator superfamily domain containing 1)
- GNAT1 (G protein subunit alpha transducin 1)
- GRB10 (growth factor receptor bound protein 10)
- HUS1 (HUS1 checkpoint clamp component)

Down-regulated or lower (82):
B3GALT1, ATP6V1F, PRB1, AP1M2, EIF5A, BAD, ARHGAP33, DPYD, EPRS1, CASKIN2, IGL, CASP2, ATG9A, ILF3, DAXX, ERG, HROB, RRN3, ZNF91, CSNK1G1, HLTF, CALM1, CXCR4, GLUD2, ACAP1,
ATP5MJ, HBB, CCR10, GOLGB1, EHMT1, GABRA4, GRK3, BTC, COPS3, ZNF862, TMEM259, HEBP1, ABCC6, GFI1B, GATA1, AKTIP, CCNF, ADAM28, DCAF8, DHRS2, ENOPH1, DIAPH2-AS1, ZNF821, ADAP2, GNG11,
ZNF83, PSME1, CHST3, ASPH, LSR, CREB3L1, PTGS1, ALDH6A1, PSMC6, BCL10, ARHGAP32, ADSS2, APOE, CD86, NOLC1, PUM2, CHL1, TOR1A, COL8A1, CD84, HLF, STAT5B, FGFR2, PVRIG, BCL7A,
AKR1C1, ZNF79, CCL5, DFFB, GCAT, HHEX, ESRRA
